Gene set: LJP005 PC3 24H-torin-2-3.33
Species: Homo sapiens
Database: Enrichr library LINCS L1000 Chem Pert
Set type: genes differentially expressed after treatment with a drug or compound
Resource: https://clue.io/

Up-regulated or higher (153):
ABCC3, ABCG1, ADAM28, AMDHD2, AMIGO2, APOD, ARID5B, ARMCX6, ASS1, ATF4, B4GALT1, BAG6, BANK1, BHLHE41, C1RL, CBLB, CCN2, CCNG2, CD55, CDIPT, CDKN1A, CDKN1B, CFD, CHRDL1, CLC,
CLIC5, CRIP1, CROCCP2, CTSA, CUTA, CXCL8, DDIT3, DHRS3, DNAJB2, DNAJC12, DSP, EMP1, ENTPD4, ERBB2, FAM13B, FAM50A, FAXDC2, FOXO4, GADD45B, GCC2, GLS, GOLGA8A, GPNMB, GSN, GULP1,
GUSBP3, H2AC6, HBP1, HOXA5, HPGD, HS3ST2, HSD17B11, IDS, IER5, INPP4B, IRS2, ITPR3, JMJD1C, KLHL24, KRT18, KRT19, KRT23, KRT7, KRT8, KYNU, LAMA3, LAMB3, LAMC2, LCN2, LDOC1,
LETMD1, LIMCH1, LOC399491, LXN, MAFF, MARF1, MLPH, MMP7, MTCH1, MXI1, MYL9, N4BP2L2, NEAT1, NEU1, NOP53, NPC1, NPIPA1, NR2C1, NUPR1, OBSL1, OFD1, OSBPL1A, OSER1, PAPSS2, PGGHG,
PIK3IP1, PILRB, PKD1P1, POLD4, PPL, PPOX, PPP1R15A, PRAF2, PRSS23, PRUNE2, PTGS2, QPCT, RAB29, RABEP2, RARRES1, RB1CC1, RBKS, RETREG2, RIOK3, RND3, RRAGC, RSRP1, S100P, SAT1, SEMA3C,
SERPINB1, SH3YL1, SLC35E2B, SNHG32, SPSB3, SQSTM1, ST6GALNAC2, STX1A, SULF1, SULT1A1, SYNM, TAF1D, TFPI, THBS3, TIMP3, TMEM135, TP53, TPP1, TSPAN31, TUBA1A, UBR2, USP34, VAMP1, VAT1, WDR45,
YIPF3, YPEL5, ZNF83

Down-regulated or lower (176):
HSPA14, SLC16A3, KIF4A, RAD54B, CALML3, CENPA, RPA3, FGFR3, RPL39L, ADRB2, CDC20, CDKN3, MAD2L1, FAH, IFI16, PRIM1, CEP55, LMNB2, TACC3, CDT1, ADISSP, PAICS, FOXM1, BUB1, EREG,
PLOD2, CCNF, CDCA3, GJA1, RFC2, PLK1, PPAT, KIF18B, ZBTB18, NEIL3, MKI67, NDC80, TFRC, FEN1, CXCL10, SPARCL1, NREP, ANP32E, HOXB6, SMAD1, HPRT1, SACS, HK2, FABP5, DLGAP5,
BRCA1, UCHL1, KIF11, VRK1, AURKB, VSNL1, LAPTM4B, CDC25A, ASPM, ECI2, ANPEP, SEPHS1, H2AX, SPRR1A, DBF4, TFDP1, HBB, S100A2, CHEK1, CDK1, PI3, PGK1, SKA1, GGCT, KIF23,
PSPH, GPI, ASF1B, GBP1, SHCBP1, LBR, HMMR, POLE2, PARP1, S100A7, PBK, TPX2, YKT6, NQO1, SPC25, PPP1R3C, ATAD2, RBP1, MCM3, SMC2, LMNB1, CYCS, MSH6, NASP, RACGAP1,
MSH2, IL13RA2, TYMS, HAT1, TMPO, TSPYL5, GRB14, CCNA2, KANK1, NCAPG, CDK2, GATM, TUBG1, SMC4, TOP2A, MT1E, RPP38, ID1, RFC3, UBE2C, AK4, MCM4, LSM6, DHFR, TDO2,
GINS1, SUV39H1, MYBL2, MYCBP, COL5A1, PCLAF, ALDOC, CDC6, CDCA8, CIT, MCAM, DTL, TRIP13, RRM2, TK1, ECT2, RAD51, CA2, MELK, RUVBL1, MCM6, RCAN2, HMGB1, MCM10, GINS2,
NCAPH, TCF4, SKP2, F3, OIP5, PFKFB3, HMGB2, BNIP3, DSCC1, CENPU, FOSL1, CA12, RAD51C, MCM2, CSRP2, FBXO5, MFAP4, SUB1, ENO1, NRGN, EIF4E, KPNA2, AURKA, DDIT4, CCND2,
POLA2
